CPC006 MCF7 6H-imodium-10.0
Homo sapiens, Enrichr library LINCS L1000 Chem Pert

Set type: genes differentially expressed after treatment with a drug or compound
Resource: https://clue.io/

Up-regulated or higher (26):
ABI2, ABL1, ADH5, AMZ2, ANXA2P1, ARHGAP28, ARID4B, BATF, BHLHE40, BUB1, CA12, CBFA2T2, CDC20, CDC45, CEP76, CFAP45, CHRDL1, CIZ1, CLCNKB, CLPX, CLTA, CPD, CR2, DSG2, NAXD,
NOTCH1

Down-regulated or lower (6):
AHR, CETN3, CTNNA1, ICAM3, NAV2, TM9SF1
